Set: LJP008 HCC515 24H-PD-0325901-0.12
Species: Homo sapiens
Database: Enrichr library LINCS L1000 Chem Pert
Set type: genes differentially expressed after treatment with a drug or compound
Resource: https://clue.io/

Up-regulated or higher (74):
AGTR1, AKR1C1, AKR1C2, AKR1C3, ALDH1A1, ANGPT1, AOX1, ASS1, BLVRB, C5, CAPN1, CCN3, CDH1, CFB, CXCL5, CYP4B1, DHCR24, DHRS7, DSP, EFNA1, EGFL6, F12, FBXL5, FGB, FGG,
FXYD3, GOLPH3, H2AC6, H2BC12, H2BC5, HBB, HLA-DRA, HMGCS1, HMOX1, HSPB1, IFI27, KRT19, LCN2, MAN1A1, ME1, MSMB, MTSS1, MUC1, MUC16, PDZD2, PDZK1IP1, PIEZO2, PLIN2, PRDX2, PRSS23,
QPRT, RARRES1, REEP1, RETREG1, S100P, SCARB1, SCG2, SCGB1A1, SCNN1A, SEL1L3, SERPINA3, SFN, SORD, SPON2, TGFBR3, TJP2, TSPAN13, TTC39A, UCHL1, UCP2, UGDH, VAT1, XBP1, ZIC1

Down-regulated or lower (53):
CTNND1, CDC42, SYNJ2, CTSZ, CALR, PDGFRA, EFEMP1, STX1A, PLAUR, CRELD2, DUSP6, FABP5, GALNT3, PHLDA1, MNDA, ETV1, CHIC2, SPRY2, PLK1, YKT6, F3, PRNP, GOLGA8A, YWHAE, IER3,
AXL, BIRC5, RRM2, CXCL1, PMP22, HK2, HNMT, EGFR, HOPX, SLC16A3, AUTS2, ZEB1, CCNA2, HMGB2, ARL4C, CLC, TMEM97, PDE4B, DUSP4, TOP2A, ESPL1, RASSF2, NT5E, ANXA1, SOX9,
CHI3L1, SFRP1, KCNN4
